# Pravastatin (sodium)_SW 1088

Organism: Homo sapiens
Source: Harmonizome dataset Tahoe Therapeutics Tahoe 100M Perturbation Atlas
Set type: drug perturbation
Association: gene-drug perturbation associations by differential expression of gene following drug perturbation
Measurement: gene expression by RNA-seq

Pravastatin (sodium) perturbation in SW 1088 cell line (Tahoe Therapeutics)

Increased expression (100):
NAMPT, B2M, ZNF292, PTMA, SOD2, AKAP12, TRIO, HSPA5, CALR, PGK1, HOOK2, PTK2, AHNAK, ELL2, FMNL2, RICTOR, KMT2C, SERPINE2, MYH9, DENND4C, PDIA4, NKD1, UBR5, DSCAM, ENO1,
RPLP2, TRA2A, ZC3H13, CDC73, YWHAZ, SEPTIN9, SBF2, RAB3GAP1, GPRC5A, TPT1, RBM39, HSP90B1, COL5A1, FRMD6, FN1, NAP1L1, RBFOX2, ANKRD36, NAV2, RPLP1, SMAD3, TENT2, STK4, NPM1, RPS12,
XPO1, HLA-B, RAB8B, ZMYM2, RPL7, SKIC3, PRSS23, DLG1, PARD3, RORA, LGALS1, OGA, CYRIB, PRELID2, HNRNPU, MACF1, DST, STAG2, ATP13A3, XRCC5, RPL36, PELI1, RPL30, FAM13A, ROBO2,
ARID4B, WWOX, NPEPPS, MMAB, SND1, UBE2H, AVL9, IMMP2L, BTBD9, PRKDC, MATR3, CYLD, RPS17, PAN3, FAM13B, GPC6, MBNL1, HSPD1, DENND4A, NCOR1, MORF4L1, BMPR2, RPS8, EPS8, YEATS2

Decreased expression (100):
- GAPDH (glyceraldehyde-3-phosphate dehydrogenase)
- IGFBP3 (insulin like growth factor binding protein 3)
- FTL (ferritin light chain)
- MT2A (metallothionein 2A)
- FTH1 (ferritin heavy chain 1)
- PHLDA1 (pleckstrin homology like domain family A member 1)
- TMSB10 (thymosin beta 10)
- POTEF (POTE ankyrin domain family member F)
- F3 (coagulation factor III, tissue factor)
- SERPINE1 (serpin family E member 1)
- EGFR (epidermal growth factor receptor)
- SPARC (secreted protein acidic and cysteine rich)
- HIP1 (huntingtin interacting protein 1)
- NDRG1 (N-myc downstream regulated 1)
- MAP1B (microtubule associated protein 1B)
- MAP1LC3B (microtubule associated protein 1 light chain 3 beta)
- VEGFA (vascular endothelial growth factor A)
- PKM (pyruvate kinase M1/2)
- SEMA5A (semaphorin 5A)
- CDK6 (cyclin dependent kinase 6)
- CADM1 (cell adhesion molecule 1)
- ASPH (aspartate beta-hydroxylase)
- UBE2D2 (ubiquitin conjugating enzyme E2 D2)
- C1D (C1D nuclear receptor corepressor)
- COL1A1 (collagen type I alpha 1 chain)
- PDIA3 (protein disulfide isomerase family A member 3)
- HNRNPC (heterogeneous nuclear ribonucleoprotein C)
- ARPC2 (actin related protein 2/3 complex subunit 2)
- ECE1 (endothelin converting enzyme 1)
- TFPI (tissue factor pathway inhibitor)
- PSD3 (pleckstrin and Sec7 domain containing 3)
- DSTN (destrin, actin depolymerizing factor)
- GLG1 (golgi glycoprotein 1)
- PTPN12 (protein tyrosine phosphatase non-receptor type 12)
- COL1A2 (collagen type I alpha 2 chain)
- RABGEF1 (RAB guanine nucleotide exchange factor 1)
- LMNA (lamin A/C)
- EDIL3 (EGF like and discoidin domains 3)
- RAB31 (RAB31, member RAS oncogene family)
- ASCC3 (activating signal cointegrator 1 complex subunit 3)
- EGR1 (early growth response 1)
- MSN (moesin)
- MBD5 (methyl-CpG binding domain protein 5)
- CALU (calumenin)
- MON2 (MON2 regulator of endosome-to-Golgi trafficking)
- HM13 (histocompatibility minor 13)
- CD99 (CD99 molecule (Xg blood group))
- RALY (RALY heterogeneous nuclear ribonucleoprotein)
- RLF (RLF zinc finger)
- RAP1A (RAP1A, member of RAS oncogene family)
- HIPK2 (homeodomain interacting protein kinase 2)
- TGFB1 (transforming growth factor beta 1)
- ZSWIM6 (zinc finger SWIM-type containing 6)
- CYP1B1 (cytochrome P450 family 1 subfamily B member 1)
- HLA-A (major histocompatibility complex, class I, A)
- UBC (ubiquitin C)
- BCAR1 (BCAR1 scaffold protein, Cas family member)
- RPS6KC1 (ribosomal protein S6 kinase C1)
- DCAF7 (DDB1 and CUL4 associated factor 7)
- ENO2 (enolase 2)
- CYB5R3 (cytochrome b5 reductase 3)
- SCFD2 (sec1 family domain containing 2)
- TMEM158 (transmembrane protein 158)
- ACTG1 (actin gamma 1)
- UPP1 (uridine phosphorylase 1)
- POLR2A (RNA polymerase II subunit A)
- EIF4G3 (eukaryotic translation initiation factor 4 gamma 3)
- IFIT2 (interferon induced protein with tetratricopeptide repeats 2)
- ANKRD11 (ankyrin repeat domain 11)
- ABL2 (ABL proto-oncogene 2, non-receptor tyrosine kinase)
- NRXN3 (neurexin 3)
- TM4SF1 (transmembrane 4 L six family member 1)
- TXNIP (thioredoxin interacting protein)
- DCAF10 (DDB1 and CUL4 associated factor 10)
- TANC2 (tetratricopeptide repeat, ankyrin repeat and coiled-coil containing 2)
- SMYD3 (SET and MYND domain containing 3)
- RPL35A (ribosomal protein L35a)
- AFF4 (ALF transcription elongation factor 4)
- VCL (vinculin)
- CDH13 (cadherin 13)
- LOC112694756 (uncharaterized LOC112694756)
- SLC6A8 (solute carrier family 6 member 8)
- ANKRD28 (ankyrin repeat domain 28)
- UBE2O (ubiquitin conjugating enzyme E2 O)
- CDK13 (cyclin dependent kinase 13)
- NCOA1 (nuclear receptor coactivator 1)
- TSC22D2 (TSC22 domain family member 2)
- DDX17 (DEAD-box helicase 17)
- TSPAN9 (tetraspanin 9)
- APLP2 (amyloid beta precursor like protein 2)
- MGRN1 (mahogunin ring finger 1)
- TAGLN2 (transgelin 2)
- ARIH1 (ariadne RBR E3 ubiquitin protein ligase 1)
- MAP4K4 (mitogen-activated protein kinase kinase kinase kinase 4)
- SEPTIN7 (septin 7)
- TPM4 (tropomyosin 4)
- ARF4 (ARF GTPase 4)
- WASF2 (WASP family member 2)
- NUFIP2 (nuclear FMR1 interacting protein 2)
- ADM (adrenomedullin)
